Organism: Mus musculus
Source: Enrichr library TF-LOF Expression from GEO
Set type: genes differentially expressed after knockdown, knockout, mutation or overexpression of the named gene
Resource: http://www.ncbi.nlm.nih.gov/geo/

Up-regulated or higher (1535):
1110059E24Rik, 1700025G04Rik, 2310057M21Rik, 2310061I04Rik, 2510039O18Rik, 2810040C05Rik, 3222401L13Rik, 4930453N24Rik, 5230400M03Rik, 5330403D14Rik, 5830427D02RIK, 9030425P06Rik, 9130221J17Rik, A430005L14Rik, A430027H14Rik, A630026N12Rik, A930007D18Rik, AA386476, Aak1, Abcb6, Abcb7, Abcc1, Abcd1, Abhd16a, Abhd17a,
Abhd4, Abi1, Abi2, Abi3, Acaa1b, Acads, Acbd4, Ace, Acox2, Actn4, Actr1a, Actr6, Actr8, Acy3, Adam10, Adamts10, Adamts2, Adamtsl5, Adar, Adat3, Adcy7, Adgrg1, Adgrl1, Adipor1, Adipor2,
Adissp, Adora1, Adss1, Aebp1, Aff1, Agbl5, Aggf1, Agpat3, Agps, Ahdc1, AI314180, AI481392, AI503316, AI593401, AI837181, AI846148, AI987944, Aip, AK010878, Ak1, Ak3, Akr1a1, Akr1b10, Akr1b8, Akr7a5,
Akt1, Akt1s1, Akt2, Alad, Aldh1l1, Aldh2, Aldh3b1, Aldh4a1, Aldh7a1, Aldoa, Alg11, Ammecr1l, Ampd2, Anapc11, Anapc4, Ankfy1, Ankrd11, Ankrd13a, Anks1, Anxa11, Anxa6, Anxa9, Aox1, Aox3, Ap1g1,
Ap1s2, Ap2a1, Ap3m1, Ap5m1, Apaf1, Apcdd1, Apeh, Aplnr, Appbp2, Appl1, Arf3, Arfgap2, Arfip1, Arfip2, Arhgap33, Arhgdia, Arhgdig, Arhgef1, Arih2, Arl14ep, Arl2, Arpc4, Arpc5l, Arrdc1, Asap1,
Ascc3, Aspscr1, Atad1, Atad3a, Ate1, Atf2, Atf6b, Atg4a, Atg7, Atg9a, Atl3, Atp11c, Atp13a2, Atp5f1d, Atp6ap2, Atp6v0b, Atp6v0c, Atp6v0d1, Atp8b4, Atxn2l, Atxn7l3b, AV230520, AV307016, AV312901, AV329840,
Avl9, AW121375, AW321863, AW554576, AW822287, B230117O15Rik, B3gat3, B3glct, Bag3, Bag6, Bak1, BB034637, BB042748, BB053254, BB103818, BB144876, BB154631, BB199681, BB203232, BB208683, BB209820, BB343093, BB364558, BB435465, BB463681,
BB486335, BB525358, BB667309, Bbc3, Bbln, Bbof1, BC002059, BC018242, BC018507, BC030308, Bcam, Bcl2, Bcl2l11, Bcl9l, Bclaf3, Bdp1, BE457506, BE627361, BE634580, BG066685, BG069088, BG075615, Birc2, Bivm, Bltp3b,
Blvrb, BM115076, BM204661, BM234069, BM239869, BM240862, BM242890, Bms1, Borcs6, Brat1, Brd7, Brd8, Brip1os, Brwd1, Btbd1, Btbd2, Bub3, C030006K11Rik, C130015C19, C1galt1, C1qtnf12, C76798, C78516, Cacul1, Cadm4,
Calcoco1, Calm2, Caml, Capn1, Capn15, Capn7, Capns1, Cat, Cblc, Cbx6, Ccdc124, Ccdc126, Ccdc22, Ccdc24, Ccdc28b, Ccdc47, Ccdc66, Ccdc71l, Ccng2, Ccnt1, Ccnt2, Cct4, Cd244a, Cd79a, Cdc34,
Cdc42ep1, Cdc42ep2, Cdk16, Cdk19, Cebpb, Cep95, Ces1e, Ces1f, Ces1g, Cfap97, Cggbp1, Chd2, Chd3, Chd6, Chd9, Cherp, Chm, Chmp1a, Chmp1b2, Chpf, Chrna7, Chuk, Cisd1, Cited2, Clasp2,
Clcf1, Clec4n, Clip2, Cln6, Clptm1, Clta, Cmip, Cnn2, Cnot12, Cnot2, Cnot3, Cnot6, Cnot7, Cntd1, Coa8, Coasy, Col8a1, Commd6, Commd9, Copb1, Copb2, Cops7b, Coq8b, Coro1b, Coro6,
Cpap, Cpox, Cpsf2, Cpsf6, Cpsf7, Crat, Crbn, Creg1, Creld1, Crispld2, Crnkl1, Crtap, Crtc1, Crtc3, Csad, Csnk1a1, Csnk1d, Csnk1e, Cspp1, Cstf2t, Ctbp1, Ctdsp1, Ctsa, Ctxn1, Cul2,
Cul3, Cwc22, Cwf19l1, Cwf19l2, Cx3cl1, Cxcr4, Cyb5a, Cyb5b, CYHR1, Cyld, Cyp1b1, Cyp2a5, Cyth2, D030002E05Rik, D16Ertd472e, D9Ertd292e, DBC1, Dbi, Dcaf17, Dclre1c, Dctn1, Dctn2, Dcun1d1, Dcun1d4, Dcxr,
Ddc, Ddr1, Ddx54, Dek, Dennd11, Dennd1b, Derl1, Dexi, Dgkz, Dhrs11, Dhx30, Dhx40, Dicer1, Dlgap4, Dmpk, Dnai2, Dnajc10, Dnajc21, Dnajc5, Dnajc8, Dnm1, Dnm1l, Dnm2, Dnmt3a, Dpp4,
Dpy19l1, Drap1, Dtwd2, Dtx2, Dtx3, Dus1l, Dusp19, Dvl1, Dym, E030016H06Rik, E130308A19Rik, E230029C05Rik, Edrf1, Eed, Efhd2, Eftud2, Egln1, Lbp, Ehmt2, Eif2ak1, Eif2ak4, Eif3c, Eif3j1, Eif4e, Eif4e3,
Elf5, Elk4, Elmo2, Elmod2, Elmod3, Eloc, Emc10, Emc2, Eml5, Enc1, Entpd5, Entpd7, Epn1, Eps15, Ergic2, Ergic3, Eri3, Esco1, Esd, Esf1, Esrp2, Esyt1, Esyt2, Etf1, Etfrf1,
Etv3, Exd1, Exoc1, Exoc3, Exoc4, Exosc9, Ext2, F8a, Faap100, Fads2, Fam110a, Fam120a, Fam135a, Fam171b, Fam174a, Fam193b, Fam241a, Fam76b, Fam91a1, Far1, Fastkd1, Fastkd2, Fbrs, Fbxl17, Fbxw11,
Fbxw5, Fbxw8, Fem1a, Ferry3, Ffar4, Fgfbp1, Fip1l1, Fkbp8, Flii, Flot1, Flot2, Flywch1, Fmr1, Foxj1, Foxp4, Fpgt, Frey1, Fsaf1, Fth1, Ftl1, Ftl2-ps, Ftx, Fundc1, Furin, G6pc3,
G6pdx, Gabarap, Galnt1, Gata5, Gatad1, Gatad2a, Gatd3a, Gbf1, Gclc, Gclm, Gemin7, Get3, Gga1, Ggps1, Gimap8, Git1, Gkn3, Gli3, Glt8d1, Gltp, Gm12191, Gm13430, Gm16409, Gm17066, GM17238,
Gm17586, GM19420, GM20253, Gm20605, Gm3556, Gm4415, Gm6712, Gmcl1, Gmfg, Gmppa, Gnai2, Gnas, Gnb2, Gng5, Gnpnat1, Golga1, Golga3, Golm2, Golph3l, Gopc, Gorasp1, Gorasp2, Gpatch8, Gpbp1, Gpld1,
Gpnmb, Gpr137, Gpsm1, Gpsm3, Gpx2, Gpx4, Grina, Grn, Gskip, Gss, Gsta3, Gsta4, Gstm1, Gstm2, Gstm3, Gstm7, Gsto1, Gstp1, Gtf2e1, Gtf3c1, Gtf3c4, Gsr, Gys1, Hadhb, Hagh,
Hars1, Hars2, Hat1, Hbs1l, Hcfc1r1, Hcfc2, Ppox, Hdac5, Hdac7, Hdgf, Hdhd2, Hectd4, Herc6, Hgs, Hibadh, Hipk2, Hk1, Hmg20b, Hmgcs1, Hmgn1, Hmox1, Hnrnpa3, Hnrnpdl, Hnrnpll, Hook2,
Hoxa4, Hpn, Hras, Hsd17b8, Hsf1, Hspa13, Hspb7, Htatip2, Htatsf1, Huwe1, Dap, Icosl, Ier5l, Ifih1, Igf2bp2, Igfbp2, Igfbp4, Igsf8, Ik, Ikbkg, Il1rl1, Ilk, Impa1, Impdh1, Inafm1,
Ing1, Ing3, Ino80b, Ino80d, Rif1, Ints1, Ints2, Ints5, Irak1, Ireb2, Irf2bp1, Irf2bpl, Irf3, Irs2, Islr, Itga5, Itgb4, Itgb6, Bri3, Itpkb, Itpkc, Itsn2, Ivd, Jak2, Jmjd1c,
Jmjd7, Josd2, Jund, Jup, Kantr, Katnip, Kbtbd3, Kbtbd4, Kbtbd7, Kctd12, Kctd17, Kctd20, Kctd3, Kdf1, Kdm5c, Keap1, Khdc4, Kifap3, Kifc2, Kin, Klc4, Klf2, Klf3, Klf4, Klf5,
Klhdc2, Klhdc8b, Klhl17, Klhl23, Kmt2b, Kmt2d, Kmt5a, Kmt5b, Krr1, Krt79, Krt80, Ktn1, Lamtor3, Laptm5, Lasp1, Lbh, Lcorl, Ldb1, Ldhb, Lemd2, Lfng, Limd1, Lipa, Lmf1, Lmf2, Lmna,
LOC100503146, LOC100503611, LOC100503956, LOC100504959, LOC100504993, LOC100505062, LOC100505293, LOC552906, Lpp, Lrch3, Lrfn4, Lrp10, Lrp3, Lrsam1, Lsm14b, Lss, Ltbp4, Ltbr, Ltn1, Luc7l2, Luc7l3, Lynx1, Lyrm2, Lysmd3, Macrod1,
Madd, Mafg, Man2c1, Map1a, Map2k2, Map2k3, Map3k11, Map3k2, Map3k4, Map4k4, Map7d1, Mapk1, Mapk8ip1, Mapk8ip3, Mapkapk2, MARC2, Marchf5, Marchf7, Marco, Mark2, Mars1, Mavs, Pcm1, Mboat7, Med16,
Med25, Med7, Meg3, Metap1, Metap1d, Mettl18, Mettl8, Mff, Mfn2, Mgat4a, Mgat4b, Mgrn1, Mgst1, Mib2, Midn, Mier2, Mink1, Mirlet7d, Mis18a, Mkln1, Mknk2, Mlf2, Mllt3, Mllt6, Mmadhc,
Mob1a, Mob3b, Morc3, Morf4l1, Morf4l1-ps1, Morf4l2, Mospd3, Mov10, Mpc1, Mphosph8, Mpnd, Mpp2, Mrfap1, Mrgprf, Mrpl10, Mrpl39, Mrpl4, Mrps31, Mrps9, Mrtfa, Ms4a6d, Msantd4, Msl3, Mt3, Mtch1,
Mtch2, Mthfd2l, Mtmr6, Mtres1, Mtrf1l, Mycbp, Mycbp2, Mynn, Myo18a, Mypop, Mysm1, Naa15, Naa30, Naa60, Nabp1, Nabp2, Nae1, Naf1, Nagpa, Nap1l1, Napg, Naprt, Nars1, NAT6, Ncdn,
Ncln, Ncor2, Ndufa1, Ndufa7, Ndufaf7, Ndufb4c, Ndufs7, Ndufs8, Nectin2, Nek1, Nemf, Nfe2l3, Nfic, Nfix, Nfkb2, Nfkbia, Nfkbib, Nfu1, Ngdn, Nherf1, Ninj1, Nipbl, Nkd1, Nlk, Nosip,
Notch3, Cnp, Nqo1, Nr1h2, Nr2c1, Nsun6, Nucb1, Nudcd1, Nudt13, Nudt3, Nudt9, Nufip2, Numbl, Nup153, Nup85, Nxf1, Oga, Ogdh, Olfml2a, Opa3, Orai1, Orc3, Orc4, Orc5, Os9,
Osbpl6, Osgin1, Otud4, Otulinl, Oxct1, P4hb, Pabir1, Pacs1, Pafah1b3, Pak2, Pak4, Palm, Pan3, Papolg, Pag1, Papss1, Paxbp1, Pcbp3, Pcbp4, Pcca, Pcdh1, Pcmt1, Pcx, Pdcd6ip, Pdk1,
Pdlim7, Pdpk1, Pds5b, Pex12, Pex16, Pex6, Pfkl, Pgap6, Pgd, Pggt1b, Ggt1, Pgls, Pgrmc2, Phc2, Phf14, Phf20l1, Phf21a, Phf23, Phf5a, Phip, Phlda3, Pi4k2a, Piga, Pigh, Pigo, Pigq,
Pigs, Pik3r2, Pink1, Pip4k2a, Pip5k1c, Pir, Pitpnb, Pitpnm1, Pitpnm2, Pkm, Pla2g4b, Pla2g6, Plaa, Plbd2, Plcd1, Plcd3, Plcl1, Pld3, Plec, Plekhf2, Plekhm2, Plekho2, Plk3, Plscr3, Pltp,
Pmepa1, Pnpla2, Podxl2, Poglut2, Poldip3, Polg, Polr2i, Polr3k, Pon1, Ppard, Ppp1cc, Ppp1r16a, Ppp1r37, Ppp1r7, Ppp2ca, Ppp2r1a, Ppp2r3d, Ppp2r5b, Ppp2r5c, Ppp3cb, Ppp4r3b, Prdx1, Prdx5, Prdx6, Preb,
Prickle4, Prkab2, Prkaca, Prkcsh, Prkcz, Prkra, Prpf38a, Prpf4b, Prpf6, Prr12, Prr29, Prrc1, Prrc2a, Prss23, Psma1, Psma7, Psmb4, Psmc1, Psmc2, Psmc3, Psmc6, Psmd10, Psmd11, Psmd12, Psmd13,
Psmd14, Psme1, Ptdss1, Ptdss2, Ptger4, Ptges, Ptms, Ptov1, Ptp4a3, Ptpa, Ptpmt1, Pum2, Pum3, Purb, Pxn, Pygb, Pygm, Pygo2, Qser1, Qtman, R3hdm1, Rab10os, Rab11a, Rab11b, Rab14,
Rab1b, Rab21, Rab2b, Rab34, Rab36, Rab3d, Rab5b, Rab5if, Rabep1, Rabep2, Rabgap1l, Rabl6, Rad23a, Rad23b, Rad50, Ralbp1, Ralgds, Ranbp2, Ranbp6, Rap1a, Rap1b, Rap2c, Rapgef3, Rapgef4, Rapgef6,
Rarg, Rasa4, Raver1, Rbbp5, Rbm10, Rbm14, Rbm28, Rbm41, Rbm42, Rbm45, Rbpms, Rbx1, Rc3h2, Reep5, Reep6, Rela, Relch, Rell1, Reps1, Rexo1, Rexo4, Rffl, Rfng, Rfx2, Rfx7,
Rgma, Rgs1, Rgs11, Rhbdl1, Rheb, Rhob, Rhof, Rhog, Rhou, Ric8a, Ring1, Riok3, Rmdn1, Rmdn3, Rmi1, Rnasek, Rnf10, Rnf103, Rnf114, Rnf125, Rnf138, Rnf14, Rnf166, Rnf170, Rnf187,
Rnf2, Rnf227, Rngtt, Rnpc3, Rnpepl1, Rock1, Rpa1, Rpl14, Rpl7, Rpn1, Rprd2, Rps10, Rps21, Rps4l, Rps6ka4, Rps6ka5, Rps6kb1, Rpusd4, Rreb1, Rsbn1, Rsf1, Rsrc2, Rtcb, Rtf1, Rtl8b,
Rtraf, Rttn, Rusc1, Rusc2, Rwdd4a, Rxra, Sacm1l, Samd10, Samd4b, Samm50, Sanbr, Sap30l, Sbf2, Scaf1, Scaf11, Scamp2, Scap, Scarb1, Scarf2, Scn1b, Scnn1a, Scyl1, Scyl3, Sdc1, Sdccag8,
Sdhc, Sdr39u1, Sec16a, Sec61a1, Sec63, Selenoi, Selenon, Selenow, Sema6d, Sepsecs, Septin7, Serbp1, Sf3a2, Sf3b2, Sgf29, Sgta, Sh2b1, Sh2b3, Sh2d3c, Sh3bgrl3, Sh3glb2, Sh3rf1, Shank3, Sharpin, Shb,
Shisa5, Shkbp1, Shprh, Siah2, Sidt2, Sik3, Sipa1, Sirt2, Ska2, Ski, Skic3, Skic8, Slc12a6, Slc12a9, Slc16a11, Slc16a13, Dda1, Slc1a5, Slc25a1, Slc25a10, Slc25a12, Slc25a14, Slc25a23, Slc25a39, Slc25a46,
Slc2a1, Slc2a8, Slc31a1, Slc33a1, Slc35a2, Slc35a4, Slc35b3, Slc38a10, Slc38a9, Slc39a10, Slc3a2, Slc40a1, Slc45a3, Slc48a1, Slc4a2, Slc5a12, Slc61a1, Slc75a1, Slc9a1, Smad4, Smad5, Smim15, Smim19, Smox, Smu1,
Snapc2, Snip1, Snord47, Snrnp27, Snrnp48, Snrpb2, Snupn, Snx4, Socs4, Sorbs3, Sorcs2, Sox13, Sp4, Spata1, Spata13, Spata7, Spen, Spg7, Spi1, Spin4, Spns1, Spopl, Spred2, Add1, Srf,
Srp9, Srr, Srsf11, Srsf3, Srxn1, Ssb, Ssbp4, Ssh3, St3gal3, Stag1, Stag2, Stam, Stard10, Stard4, Stat3, Stat6, Stk38, Stk39, Stk40, Strap, Strn, Sts, Suclg2, Suds3, Sumo1,
Supt6, Surf4, Syncrip, Syngr2, Synj2bp, Sys1, Syvn1, Tab2, Tab3, Tada3, Taf1, Taf10, Taf13, Taf2, Taf5, Taok2, Taok3, Tarbp2, Tasp1, Tax1bp1, Tbc1d10a, Tbc1d10b, Tbc1d13, Tbc1d14, Tbc1d25,
Tbkbp1, Tbpl1, Tbxas1, Tcea3, Me1, Tcf25, Tecr, Tent2, Tesk1, Tex10, Tex261, Tex264, Tfcp2, Tfe3, Tgfb1, Thap4, Thoc1, Thop1, Tkt, Tle5, Tln1, Tm9sf3, Tm9sf4, Tmc4, Tmed3,
Tmed9, Tmem115, Tmem151a, Tmem183a, Tmem198b, Tmem205, Tmem214, Tmem222, Tmem243, Tmem259, Tmem38a, Tmx1, Tmx2, Tmx3, Tnc, Tnfaip2, Tnfsf9, Tnks, Tnrc18, Tnrc6a, Tob2, Tom1, Top2b, Tor2a, Tox4,
Tpcn1, Tprkb, Trappc13, Trappc9, Trim23, Trim33, Trim35, Trim36, Trim45, Trip12, Trp53bp1, Trub2, Tsc2, Tsc22d2, Tspan6, Tspyl3, Tst, Tstd2, Ttc13, Ttc14, Ttc21a, Ttc21b, Ttc33, Ttc9, Tti2,
Tuba1a, Tuba4a, Tubb4b, Tubgcp4, Tubgcp5, Tug1, Tulp3, Txn1, Txn2, Txndc17, Txnl1, Txnrd1, Tyw5, Ubald1, Ubap2l, Ubb-ps, Ube2b, Ube2g1, Ube2q1, Ube2r2, Ube2v1, Ube2v2, Ube3a, Ube3b, Ubl7,
Ubqln2, Ubr1, Ubr3, Ubtd2, Ubxn6, Ufl1, Uggt1, Ugt1a1, Unc50, Unc93b1, Upf2, Urgcp, Urm1, Uso1, Usp14, Usp20, Usp30, Usp32, Usp34, Usp42, Vac14, Vamp2, Vasp, Vcf1, Vcpip1,
Vegfb, Vipas39, Virma, Vkorc1, Vma21, Vps26c, Vps35l, Vps37c, Vps41, Vps4b, Vps52, Vps72, Vps9d1, Wac, Wapl, Washc3, Washc4, Washc5, Wbp1, Wbp2, Wdr11, Wdr20, Wdr3, Wdr44, Wdr53,
Wdr5b, Wdr6, Wnt11, Wnt4, Wrn, Xab2, Xpo4, Xpo7, Xpot, Xrcc4, Xrn2, Ypel2, Ypel3, Ythdc1, Ythdf3, Ywhab, Ywhag, Zbtb11, Zbtb11os1, Zbtb33, Zbtb41, Zbtb6, Zbtb7a, Zbtb7b, Zbtb8os,
Zc3h12a, Zc3h7a, Zdhhc18, Zdhhc6, Zdhhc7, Zfand3, Zfand5, Zfc3h1, Zfp1006, Zfp101, Zfp110, Zfp119b, Zfp120, Zfp143, Zfp148, Zfp160, Zfp24, Zfp248, Zfp260, Zfp273, Zfp281, Zfp292, Zfp322a, Zfp324, Zfp367,
Zfp395, Zfp422, Zfp429, Zfp445, Zfp451, Zfp472, Zfp507, Zfp51, Zfp513, Zfp518a, Zfp551, Zfp560, Zfp574, Zfp579, Zfp597, Zfp606, Zfp622, Zfp639, Zfp644, Zfp654, Zfp655, Zfp706, Zfp715, Zfp719, Zfp748,
Zfp758, Zfp759, Zfp760, Zfp771, Zfp781b, Zfp790, Zfp800, Zfp825, Zfp871, Zfp874b, Zfp91, Zfp930, Zfp932, Zfp944, Zfp945, Zfp946, Zfp952, Zfp953, Zfp955a, Zfp958, Zfp959, Zfx, Zmiz2, Zmym2, Znrd2,
Znrf1, Zscan12, Zscan21, Zswim6, Zup1, Zwint, Zyg11b, Zyx

Set: nfe2l2 20133372 lung lof mouse gpl1261 gds3622
Study: GDS3622
